Set: SCYL1_knockdown_194_GSE57646
Species: Homo sapiens
Database: Enrichr library Kinase Perturbations from GEO
Study: GSE57646
Set type: genes differentially expressed after knockdown, knockout, mutation or overexpression of the named gene
Resource: http://www.ncbi.nlm.nih.gov/geo/

Up-regulated or higher (300):
PEBP1, PCBD1, PLP2, ACD, URB2, PIP4P1, METTL23, NOC4L, N4BP3, PRPF6, CCDC124, CCDC73, LMF2, DNPH1, PFDN2, PLIN3, ANKRD13C, DEDD2, ANKS1B, IGFBP4, PAIP2B, RPS28, PLPP2, EXOC6, FGF16,
APLP2, PRRT3, NMT1, RPS11, ARF1, ASCL3, CSTPP1, SFN, REEP2, LYPD3, RPS9, JUNB, TRMT6, ANGPTL5, APRT, DDIAS, PGD, POLR1H, POLR3H, EIF4A3, C19orf48P, PRPS2, TBC1D25, SARAF, ASPH,
WDR77, CALCOCO1, FLOT1, EMD, RPP14, JUN, UQCRH, ZNF574, FSD1, ULBP3, PCMTD2, SIRT5, MAD2L1, PHB1, CIB3, ACAT2, PRPF19, GPATCH4, SPMIP2, RBM22, SYT10, YBX1, AKAP4, PRPF4, TMEM14A,
TMEM147, SEPHS2, EDC4, SHC1, MAP3K6, SYNGR2, RNF152, NUDCD1, UCK2, VPS4A, DDX56, EXOSC5, ZNF674, OSBPL2, ELAC2, PRKCSH, KRT80, IRF2BPL, USP10, CDCA2, HDHD3, TRIM28, CLDN7, FBL, EIF4H,
WDR18, MMP15, RPL10A, TKT, CS, FAHD2A, ANKRD10, RPS5, SHQ1, DUSP10, C6orf89, ZNF526, HAX1, FSTL1, SUPT6H, DBR1, GRN, C1QTNF6, EEF1G, IDH3B, DUS1L, FADD, EMP3, POFUT1, STX10,
RPL35, RNF151, SFXN4, ISYNA1, SNX5, NOLC1, RNF123, EIF4B, MCM2, MSI2, PROKR1, FBXO7, ANKRD24, CARM1, EMP2, PKN1, ZNF319, FLOT2, NMB, LIN7B, AUNIP, SDK1, CLSTN1, TFF1, TSEN54,
ADSL, DDIT4, HOMER1, NMRK2, ZIC5, CENPK, CDC34, LMNA, SERP1, ZSCAN32, ADA, ACACA, MRPL13, KLF7, CENPQ, TMEM125, NHP2, RBBP9, KHK, PTK2, RRBP1, MEN1, RGS22, FADS1, DOCK8-AS1,
WDR25, HPDL, EPB41L5, HEXA, BABAM1, RWDD1, MYC, TAGLN2, NXT1, ARL8A, CEP68, STIP1, DDOST, HDAC1, PIH1D1, RPAP1, RNPEP, CSKMT, GSE1, RPUSD3, TRAPPC6A, CHD5, PGAP6, KATNB1, TBCD,
BAMBI, CLIC1, HMGCL, LRRC37B, FAH, DDX21, PGRMC1, ZC3H12A, TBL3, PHF13, LOXL2, LLGL2, EPB41L4B, NNMT, NIPSNAP1, RINT1, STARD5, FADS3, TOMM70, ABT1, RARS1, SOX12, MOGS, IER5, RSL24D1,
NUDT16L1, MRTO4, RNH1, MARK2, UBIAD1, QPCTL, EEF1A2, SWSAP1, DYNC2I2, CAMTA1, ENDOD1, MVK, WDR64, IMPG2, SNX3, MBOAT2, KBTBD4, ZC3H18, TACSTD2, TARBP2, KDM4A, CPM, RNF11, CLLU1-AS1, EEF2,
RPP25L, MVD, IQGAP2, SIRPB1, RASGRP1, IL17RC, ZNF646, USP30, BANF1, TCF25, SH3BGRL, MINK1, PLK3, TSPAN15, LRPAP1, ETV4, RAD23A, KLK6, CXXC5, SPDYA, APEH, METTL5, PIP4P2, SCD, SRM,
TP53I13, CDS1, TRIM34, FECH, CAPN15, SNRPC, RPL8, ODC1, DPP7, SH3TC2, RGS16, CDC37, DEXI, C10orf67, WDR45B, KDM1B, TOLLIP, YDJC, USP36, UPF2, LDAF1, PDLIM7, SYMPK, SHISA2, IRF9

Down-regulated or lower (300):
ACR, ACSL3, AFG2A, AGA, AGR2, AK3, ANKRD28, ANKRD29, ANKRD42, ANKRD50, ANO6, ANXA1, ANXA5, APOD, AQR, ARHGAP35, ARID3C, ARRDC1-AS1, ARRDC3, ATF1, ATG5, AVL9, BAG5, BAHCC1, BNIP3L,
BRIP1, BTBD3, C14orf119, C4orf46, CACYBP, CAMK2N1, CCAR1, CCDC47, CCND1, CDC20, CDCA5, CDK5RAP2, CEACAM5, CFAP43, CHST9, CILK1, CKAP2, CLCC1, CMBL, COTL1, CPD, CPLX3, CREBZF, DCP1B, DDX42,
DDX46, DDX5, DENND4C, DEPDC1B, DERL1, DERL2, DHX36, DIAPH1, DKK1, DNM1L, DOK4, DPP8, DUSP12, DYM, DYRK1A, EFEMP1, EHMT1, EIF1, EIF4EBP2, ELOVL2, ELOVL6, EPHB3, ERG28, ERH, ERMP1,
ESYT2, EXOC2, EXT2, EYA3, FBXW11, FMR1, FNDC1, FOXA1, FOXK2, FOXN2, FRY, FUBP3, GABARAP, GATAD2B, GINS2, GOPC, GPR32, GRHL2, GSK3B, GTF2IRD2, HABP4, HECTD1, HEMK1, HEY2, HMCN1,
HNRNPC, HNRNPH3, HNRNPUL1, HOXD10, HSPA12A, HSPH1, IARS1, ICAM2, ICE1, IKZF1, IQGAP1, ITSN2, KAT6B, KCMF1, KHDC4, KIAA1191, KIF18A, KLF5, KNTC1, KRI1, KRT18, KRT23, KRT4, KRTAP19-5, KRTAP5-10,
LIN54, LPCAT1, LRRC24, LRRC4, LRRCC1, LSR, MAML1, MAPK14, MAPK6, MAPK9, MATCAP1, MBNL1, MED13, MED23, MGST1, MMGT1, MRPL3, MRPL33, MRPL9, MSH6, MYOF, NAA38, NECAB1, NETO2, NHLRC2,
NIP7, NIPAL2, NIPBL, NMNAT1, NOL9, NPLOC4, NRDC, NRN1, NUFIP1, NUP50, OAZ1, OGFRL1, OPN3, OSBP, OSBPL8, OTUD6B, PARD6B, PARN, PCDH10, PCDHB2, PCGF3, PCM1, PCNX4, PDE8A, PEPD,
PGM2, PHF8, PHIP, PI4K2B, PKN2, PLK2, PLS1, PNISR, POLR3C, PPIL1, PRODH, PRPS1L1, PRRG2, PSKH2, PSTK, PURA, RAD23B, RAD51C, RAI1, RALBP1, RANBP2, RANBP9, RBBP4, RBM25, RC3H2,
RHBDD2, RNF112, RPAP2, RPAP3, RPGR, RPGRIP1, RPRD2, RPS29, RSRP1, RTF2, RTN3, RWDD4, RXYLT1, RYK, SAYSD1, SCAF8, SCYL1, SDF2L1, SEC23B, SERBP1, SETX, SF1, SFPQ, SGMS1, SH2B2,
SH3BGRL3, SIGLECL1, SIX4, SKA2, SLC66A3, SLFN5, SLX4IP, SNRNP200, SNRNP27, SNX18, SNX4, SOX2, SOX4, SPECC1L, SREK1, SRPK1, STC1, STK17B, STK38, SUZ12, SYT1, SYTL2, TATDN2, TAX1BP1, TCF12,
TDP2, TDRD1, TECTA, TEX14, TEX261, TFPI, THOC2, TIA1, TJP1, TLK2, TMEM18, TMEM184C, TMEM248, TMEM41B, TMTC3, TNPO1, TNXB, TRIM24, TRIM33, TRIP12, TRPS1, TTC3, TTC39B, TXLNA, TYW3,
UBE2Z, UBFD1, UBQLN1, UCN2, UGDH, UHMK1, USP13, USP34, USP7, VPS13A, WASHC5, WDR76, WWP1, WWTR1, XBP1, XK, XRCC1, ZBTB2, ZBTB8A, ZFR, ZNF208, ZNF275, ZNF358, ZNF513, ZNF800
